# Ginkgetin

Organism: Homo sapiens
Source: Enrichr library LINCS L1000 Chem Pert Consensus Sigs
Set type: genes differentially expressed after treatment with a drug or compound
Resource: https://maayanlab.cloud/sigcom-lincs/#/Download

Up-regulated or higher (244):
TCN1, FOXF1, QPRT, NDN, KAT6B, MTA1, NID2, PFKL, MAPK13, KLF9, HMOX1, PTGIS, LSM8, SPAG4, BMP4, SORBS3, MGAT4A, GADD45A, KRT20, NPRL2, MDK, CHP1, SEMA4D, IGFBP4, PDZK1,
ANKZF1, B9D1, GLT8D1, KLRB1, HMGA1, MECOM, TMF1, ASXL2, PGAP1, EIF3E, MYO6, COL1A1, PGAM1, ADAMTS1, QDPR, TGFBR3, NPDC1, TPBG, DEFA5, MYB, ASRGL1, EDEM1, PTCH1, DNAJC10, BLNK,
UCP2, DSG2, PDGFRA, SMC2, SPOCK1, FKBP11, RSL1D1, SATB1, CHEK1, OBSL1, CYFIP2, STT3A, IFI6, XBP1, MX2, CEBPD, PBX1, TBC1D8, MAGEH1, PIP, PPIC, NAMPT, ALDH6A1, ALOX15B, TFF1,
B4GAT1, SAT1, SLC1A4, PLTP, GTPBP4, HNRNPAB, MUC2, NANOG, SLC35A3, TRIP6, FCGBP, CEBPZ, CLGN, FOSL2, DAAM2, ACD, CCL11, MT1M, COL6A3, UGDH, MAN2A1, EIF1AY, ICOS, KCNJ15, GNL3,
NNT, CEMIP, RBM15B, CDK2, HEATR1, MEIS1, CASP8, STIMATE, RBPMS, FAR2, LAMB1, AMT, CAMK2N1, ITM2C, DHRS2, RRM2, RPS4Y1, S100A8, GLG1, EMX2, MORC4, IGFBP2, G3BP1, OSTF1, SLC2A3,
TASOR, APOD, MFAP4, KLHL9, KLK6, EPN2, CASP2, FANCI, ADM, ARGLU1, CXADR, GREM1, SLC7A11, TOX, WEE1, GAPDH, PWP2, CASP7, PSIP1, CKAP4, ARID5B, MYH10, PLA2G2A, SLC31A1, LGR5,
CACNA1D, WASF3, L1TD1, CD163, TRIB1, DDX3Y, TENT5C, PPIG, EGR3, IFITM3, REXO2, BASP1, AOC1, HSPA8, PTBP3, DROSHA, ACTG2, ADAMDEC1, PIH1D1, RGS13, FASN, PAMR1, RAB11FIP1, REG1A, PGGHG,
COL4A5, CXCL1, MERTK, PTPRG, MAPKAPK2, AMDHD2, PCGF2, DENND2D, PSAT1, FGFR3, C1QTNF3, COLEC12, S100A9, FXYD2, ST14, EIF4G1, REG3A, SLC12A8, KIF21B, CARMIL1, LTBP3, MAN1C1, WNT5A, TEX10, PIGT,
CYP1A1, BAG3, GALNT12, DACH1, NOLC1, TFAP2C, PCSK1, DLD, PTPRC, TRPM4, APMAP, IL17RB, CAMP, EIF5A, THBS3, KDM5D, EPHB2, TSEN2, EIF2S3, SLC25A32, PCMTD2, IFIT1, TNC, CTSC, LRIG1,
NXN, ENPP4, PUS7, RGS2, CXCL6, S100A12, PTGER4, NOTCH1, PRKCQ, ACSL1, NPAS2, STC1, COG7, CYP1B1, SCAND1, ADD3, TFAM, ABHD6, HOXA5

Down-regulated or lower (243):
SPTAN1, CLTB, SNX7, FAXDC2, PLS3, DPYD, DRC9, DLK1, KRT6B, LSM5, ANXA1, PUDP, TLE5, MUC5AC, TSPAN6, UBB, CIAO3, LAPTM4B, AHNAK, KRT14, MMP7, IER5, CAV2, SMIM7, RAPGEF2,
RPS17, SSPN, TPM4, HRAS, TLK2, TMEM45A, KRT18, P3H2, GSTM3, ATF3, PDGFC, LST1, CD151, NQO2, PMEPA1, COL2A1, S100B, BSG, MOK, SLPI, HACD2, TUBB2A, LGALS4, KRT23, INPP4B,
TUBA1A, PTPRF, IFI27, CA2, ALOX5, TSPAN8, IDO1, SFN, MIOS, EIF5, TIMP3, GNB1, CAPN2, SOX9, CEACAM6, METRN, SCGB2A2, PLA2G4C, LPL, SCRG1, GABRP, ANXA4, ITGB1BP1, TUBA4A, MYL4,
CCL20, EXOSC4, COCH, GATAD2A, HK1, FKBP1B, NEFM, MATN2, EPHX1, BTBD3, JPT1, CHPT1, CFB, GOLT1B, INSIG1, EIF2AK1, NEFH, TAX1BP3, DSP, GNA11, RBKS, HACD3, CYP2A6, KBTBD2, DENND1B,
DPP8, ID2, CAVIN3, KRT17, LBH, FBXO28, PCSK6, OSBPL3, KLHL21, MNAT1, C4BPA, KLF7, KRT5, DEPP1, GATM, ID4, BNIP3, TFF2, STK38L, GPER1, TRAK2, IL32, ARL4A, AHNAK2, MRPL40,
MBOAT2, TNS1, FZD2, BPHL, QKI, CCDC91, PEG10, SLC6A14, A2M, MIA, SELENOP, PRKCA, SERPINB5, DNAJA3, STEAP3, VCL, CCDC47, CDC25B, RIPOR2, BEX3, GSTA1, AVL9, TRAM2, GLS, DDX47,
GNG7, BID, MEF2C, ADGRG2, CRTC3, RND3, DERA, HPGD, CTSE, CALCA, HDAC9, MKNK2, PON2, AZGP1, FNTA, ITGAE, RELB, CUX1, KRT7, HBD, TMEM158, PLAC8, JUN, MED21, LDLR,
E2F2, TUBB2B, MAOB, NTAN1, UQCR11, FOS, SSBP2, SPRR1B, LAMB3, ALDOC, IL2RG, SV2B, SFTPA2, ARHGEF12, EVL, SOX4, MXRA7, GTF3A, TFRC, CLIC2, RAB32, CTNND1, TM4SF4, IGFBP3, LSM7,
YWHAH, COLEC11, COXFA4, TENT5A, AMIGO2, SMYD3, OPN3, PPP1R3C, CAV1, AHSP, ADGRG6, PRKAR2B, GSTP1, CLU, TMCC2, PDZK1IP1, TMEM106B, NDRG2, ITGA3, KRT81, PPP2CB, TAP1, CLDN18, IL13RA1, ID1,
PPBP, EPS8, PGF, ST7, HLA-DQA1, FCN3, PSMB9, ITIH3, BHLHE41, CXCL9, VNN1, PLCB3, ZDHHC6, PERP, CD55, MAP2K2, TNFRSF12A, CYCS
